# PMID:20976225, PMID:19228925] CD4-specific Genes PMID15789058,

Organism: Homo sapiens
Source: Enrichr library HDSigDB Human 2021
Set type: gene signatures collected for Huntington's disease research
Resource: https://www.hdinhd.org/

Genes (40):
ADTRP ANK3 AQP3 AXIN2 CD40LG CHN1 CMTM8 CRIP2 CTLA4 DPP4 DUSP4 EDAR EPHX2 FBLN7 FBXL16 FHIT GAL3ST4 HKDC1 HPCAL4 ICOS IL2RA IL6ST INPP4B ISM1 LGALS3BP
MAL MAN1C1 MB21D2 MEOX1 PI16 PRKCA RTKN2 SGPP2 TCEA3 TNFRSF25 TRAT1 TSHZ2 TSPAN18 VSIG1 WNT7A

Study: PMID:20976225, PMID:19228925, PMID:15789058
